Gene set: CPC012 MCF7 24H-BRD-K69496360-10.0
Species: Homo sapiens
Database: Enrichr library LINCS L1000 Chem Pert
Set type: genes differentially expressed after treatment with a drug or compound
Resource: https://clue.io/

Up-regulated or higher (74):
- NQO2 (N-ribosyldihydronicotinamide:quinone dehydrogenase 2)
- MEIS3P1 (Meis homeobox 3 pseudogene 1)
- ARHGEF10 (Rho guanine nucleotide exchange factor 10)
- SNTB2 (syntrophin beta 2)
- LOX (lysyl oxidase)
- CPNE6 (copine 6)
- PEA15 (proliferation and apoptosis adaptor protein 15)
- EIF4E (eukaryotic translation initiation factor 4E)
- CDK17 (cyclin dependent kinase 17)
- IL21R (interleukin 21 receptor)
- FAM234B (family with sequence similarity 234 member B)
- AGER (advanced glycosylation end-product specific receptor)
- ITGB2 (integrin subunit beta 2)
- OLFML2B (olfactomedin like 2B)
- PGRMC1 (progesterone receptor membrane component 1)
- ASAP2 (ArfGAP with SH3 domain, ankyrin repeat and PH domain 2)
- ITGB3 (integrin subunit beta 3)
- MIS18A (MIS18 kinetochore protein A)
- AIRE (autoimmune regulator)
- AHCYL2 (adenosylhomocysteinase like 2)
- CEP76 (centrosomal protein 76)
- SEC61A2 (SEC61 translocon subunit alpha 2)
- MTMR7 (myotubularin related protein 7)
- UMPS (uridine monophosphate synthetase)
- NBR1 (NBR1 autophagy cargo receptor)
- COPZ1 (coat protein complex I subunit zeta 1)
- ZXDC (ZXD family zinc finger C)
- FKBP1A (FKBP prolyl isomerase 1A)
- AICDA (activation induced cytidine deaminase)
- CHMP1B (charged multivesicular body protein 1B)
- NEU2 (neuraminidase 2)
- CYP3A43 (cytochrome P450 family 3 subfamily A member 43)
- DBH (dopamine beta-hydroxylase)
- NOS2 (nitric oxide synthase 2)
- ARG1 (arginase 1)
- APOA1 (apolipoprotein A1)
- NRXN3 (neurexin 3)
- GOLGB1 (golgin B1)
- ARF6 (ARF GTPase 6)
- MAP2K2 (mitogen-activated protein kinase kinase 2)
- BBIP1 (BBSome interacting protein 1)
- HSF4 (heat shock transcription factor 4)
- BIRC3 (baculoviral IAP repeat containing 3)
- RANBP3 (RAN binding protein 3)
- ACSL5 (acyl-CoA synthetase long chain family member 5)
- LINC00574 (long independently transcribed non-coding RNA 574)
- BCLAF1 (BCL2 associated transcription factor 1)
- RPN1 (ribophorin I)
- DKFZP434C153
- ATP2A3 (ATPase sarcoplasmic/endoplasmic reticulum Ca2+ transporting 3)
- CCDC170 (coiled-coil domain containing 170)
- CHML (CHM like Rab escort protein)
- LDB3 (LIM domain binding 3)
- ADAM17 (ADAM metallopeptidase domain 17)
- ZNF443 (zinc finger protein 443)
- CDC42 (cell division cycle 42)
- MYCBP (MYC binding protein)
- CARS2 (cysteinyl-tRNA synthetase 2, mitochondrial)
- BCR (BCR activator of RhoGEF and GTPase)
- CUL9 (cullin 9)
- HAB1
- ABCF2 (ATP binding cassette subfamily F member 2)
- CCNC (cyclin C)
- OTOF (otoferlin)
- UTP25 (UTP25 small subunit processome component)
- BAZ2A (bromodomain adjacent to zinc finger domain 2A)
- ADRA1A (adrenoceptor alpha 1A)
- OXCT1 (3-oxoacid CoA-transferase 1)
- NCR3 (natural cytotoxicity triggering receptor 3)
- RABGAP1 (RAB GTPase activating protein 1)
- IL16 (interleukin 16)
- TRAPPC2 (trafficking protein particle complex subunit 2)
- CDX4 (caudal type homeobox 4)
- IMPG1 (interphotoreceptor matrix proteoglycan 1)

Down-regulated or lower (102):
COA1, LSR, DHX9, FLNA, NALF2, AGBL2, ADAMTS7, MTCL1, ABCG1, ETAA1, TOPBP1, LRRC41, SYPL1, TIMELESS, DBP, CASKIN2, FLT1, NNT, TBP, TM9SF3, CNTLN, ESYT1, PGGHG, CCL18, CDK4,
CLEC5A, KAT6A, AKAP13, DUSP3, ARHGAP35, MYDGF, CIB2, FEZ2, IGFBP1, ALDH3B1, CCDC15, CYLC1, RALA, ZNF586, MYL9, DECR1, FMO2, CES3, CALCRL, FMO1, FCAR, WIPF2, AGPAT5, HSPH1, C14orf93,
RHOV, TNIP1, ATP7A, CALM1, PIP4K2B, DPF2, EZH1, ACTG1, FOS, ITGA2, ASMT, CBLL1, DDB1, ALDOC, CSGALNACT2, SKIC8, SQOR, HARS1, GPD2, CD4, PLOD3, MNAT1, EXOSC1, TP53BP2, CNOT4,
ELAVL4, ADRB2, CCL5, BRINP3, BCL6, ARRB2, H2AZ1, PSME2, ACTB, ACOX3, TPD52L2, CDK16, CALML3, RBM15B, EEF1D, CTNNA1, GRN, DOCK2, EHMT1, DGCR6L, SOX11, CDKN1A, CD3G, GAR1, IGFBP2,
ZNF132, BLK
